# Fine extensive silico prediction performed, PMC6082943 (Table1)

Organism: Homo sapiens
Source: Enrichr library Table Mining of CRISPR Studies
Set type: hits from tables of published CRISPR screens

Genes (12):
- CCND1 (cyclin D1)
- CITED4 (Cbp/p300 interacting transactivator with ED-rich tail 4)
- FGFR2 (fibroblast growth factor receptor 2)
- IGFBP5 (insulin like growth factor binding protein 5)
- KLF4 (KLF transcription factor 4)
- KLHDC7A (kelch domain containing 7A)
- MAP3K1 (mitogen-activated protein kinase kinase kinase 1)
- MRPS30 (mitochondrial ribosomal protein S30)
- PIDD1 (p53-induced death domain protein 1)
- STXBP4 (syntaxin binding protein 4)
- TERT (telomerase reverse transcriptase)
- TET2 (tet methylcytosine dioxygenase 2)

Study: PMC6082943
